Gene set: Obesity C0028754 rat GSE1813 sample 15
Species: Rattus norvegicus
Database: Enrichr library Disease Perturbations from GEO
Study: GSE1813
Set type: genes differentially expressed in disease samples or models against controls
Resource: http://www.ncbi.nlm.nih.gov/geo/

Up-regulated or higher (319):
Abcd2, Acaa2, Acaca, Ackr3, Aco2, Acox1, Acsl1, Acta2, Actg2, Adamts1, Adig, Agpat2, Akr1b1, Aldh1l1, Aldh2, Aldoa, Amotl2, Amy2a3, Angptl4, Anxa1, Anxa2, Anxa5, Aoc3, Apod, Aqp3,
Aqp7, Art3, Atf4, Atf5, Atp5f1a, Atp5f1b, Atp5f1c, Atp5f1d, Atp5f1e, Atp5mc3, Atp5mf, Atp5mg, Atp5mk, Atp5pb, Atp5pd, Atp5pf, Atp5po, Atp6v0e1, Bcap31, Bsg, Bst2, Grcc10, Cald1, Calm1, Cav1,
Cavin3, Cbr3, Ccn2, Ccn3, Cd151, Cd59b, Cd99, Cdo1, Cebpb, Cel, Cela2a, Ces1d, Chchd2, Cidea, Clic4, Clmp, Clps, Cma1, Cnn1, Col4a2, Col5a3, Copg2, Cox4i1, Cox5a, Cox5b,
Cox6a1, Cox7a2, Cox8a, Coxfa4, Cpa2, Cpa3, Cpb1, Crip1, Crispld2, Cryab, Csrp1, Cst3, Ctrc, Ctrl, Cyb5a, Cyb5r3, Cyc1, Cycs, Cyp1b1, Dbi, Dcn, Ddit4, Degs1, Des, Dgat2,
Dld, Dnaja1, Dpt, Dusp1, Dynll1, Dynlt3, Ece1, Efemp1, Ehd2, Eid1, Eif1, Elob, Emp1, Enpp2, Epcam, Errfi1, Etfa, F3, Fabp4, Fads3, Fasn, Fermt2, Fgfrl1, Fhl1, Fkbp2,
Flna, Fmod, Fxyd1, Fxyd3, G0s2, Gapdh, Gda, Glrx3, Gpd1, Gpi, Gpt, Gpx3, Gpx4, Grifin, Gsn, Gsta1, Gstz1, HIST2H2AA3, Hadhb, Hmgcs1, Hsp90aa1, Hspa1a, Hspa1b, Hspa5, Hspb1,
Hspd1, Hsph1, Ifi27, Ifi27l2a, Ifitm3, Igfbp2, Igfbp4, Igfbp6, Inmt, Insig1, Irf7, Iscu, Itga7, Krt15, Krt19, Krt5, Lage3, Ldhb, Lep, Lgals1, Angptl8, LOC100361467, LOC100363662, Clec3b, Micos13,
Depp1, Lrrc58, Ltbp4, Mcam, Mdfic, Mdh1, Mdh2, Medag, Mfap5, Mgll, Mgp, Mgst1, Mgst3, Mmd, Mme, Mpc1, Mpz, Mrps7, mt-Co1, mt-Cytb, mt-Nd2, mt-Nd3, Mt2, Mustn1, Myh11,
Myl12a, Myl6, Myl9, Mylk, Ndrg2, Ndufa1, Ndufa11, Ndufa12, Ndufa7, Ndufab1, Ndufb11, Ndufb2, Ndufb3, Ndufb4, Ndufb6, Ndufb9, Ndufc1, Ndufs5, Ndufv2, Nfkbia, Nid2, Nme2, Nnat, Nop10, Npy,
Ogdh, Oxct1, Pck1, Pea15, Pf4, Pgam1, Pgrmc2, Pla2g2a, Plin4, Pmepa1, Pmp22, Pnlip, Pnliprp1, Pnoc, Podn, Ppa1, Ppia, Ppp2cb, Prdx1, Prkar2b, Prnp, Prps2, Prss1, Prss3, Psmb7,
Rapgef5, Rarres2, Rbp4, Rbpms, Reep5, Rgcc, Rhob, Rnase1, Rps15a, S100a10, S100a11, S100a6, S100b, Samm50, Saraf, Sbsn, Sccpdh, Scd, Scn7a, Sema3c, Serinc3, Sgk1, Slc1a5, Slc25a1, Slc25a3,
Slc25a5, Slc7a10, Slpi, Smoc1, Sncg, Sod1, Sparc, Sparcl1, Sprr1a, Srp14, Syap1, Tacstd2, Tagln, Tax1bp1, Tecr, Tgm2, Thrsp, Tinagl1, Tm4sf1, Tmbim6, Tmco1, Tmem43, Tmsb10, Tns1, Tpi1,
Tpm2, Trarg1, Tsc22d3, Tspan12, Tspo, Tuba1c, Tubb2a, Txnip, Uqcr11, Uqcrb, Uqcrc1, Uqcrc2, Vapa, Vegfb, Ybx1, Yjefn3, Ywhag, Ywhaq, Zfp36

Down-regulated or lower (281):
Actr3, Agt, Alas2, Alcam, Alox15, Anpep, Aox1, Ap2m1, Apbb1ip, Apoe, Aprt, Arhgap17, Arhgdib, Arl11, Arpc1b, Arpc3, Arpc4, Arpc5, Atp1b1, Atp6v1b2, Axl, Bgn, Bpgm, Btg1, C1qa,
C1qb, C4a, Cat, Ccl6, Ccnl2, Cct4, Cd300a, Cd37, Cd4, Cd47, Cd53, Cd63, Cd68, Cd74, Cd83, Cfd, Clec10a, Clic1, Clta, Clu, Cnbp, Col1a1, Col1a2, Col3a1, Col5a2,
Col6a2, Coro1a, Cotl1, Cox7a2l, Cpa1, Csf1r, Cstb, Ctdsp2, Ctla2a, Ctsa, Ctsd, Ctsk, Ctsl, Ctss, Ctsz, Cxcl12, Dab2, Dnase1l3, Eef1a1, Eef1g, Eef2, Eif3e, Eif3f, Eif3m, Eln,
Fabp5, Fam120a, Fau, Fbln2, Fbn1, Fcer1g, Fcgrt, Fcna, Fech, Fermt3, Fgl2, Fhl3, Fmnl3, Fn1, Fndc1, Folr2, Frzb, Fxyd5, Gabarap, Ggta1, Glipr1, Glul, Glycam1, Gm2a, Gpnmb,
Gpx1, Grn, Gusb, H3f3b, Hmgb1-ps33, Hmox1, Id3, Ifi30, Ifitm1, Igf1, Igh-6, Il6st, Ip6k1, Irf1, Irf8, Klf3, Laptm5, Lbh, Lck, Lcp1, Lgals3, Lgmn, Limd2, Lipa, Hbbl1,
Eef1a1l2, LOC100363838, LOC100910973, Hba-a3, LOC363715, Fcgr2al1, Mpp1, Rpl37a-ps12, LOC683399, Hbb-bt, Lrg1, Lum, Lyz2, Mapk3, Marcks, Marcksl1, Mfap4, Mmp14, Mmp2, Myof, Ncoa4, Net1, Nnt, Oga, Oplah,
P4hb, Pabpc1, Pcbp2, Pcdhga1, Pcolce, Pde2a, Pfn1, Pi16, Pik3cd, Pik3ip1, Plagl1, Plat, Pld3, Plin2, Plvap, Plxnb2, Postn, Ppp1cc, Ppt1, Prr13, Prrc2a, Prss35, Psap, Ptcd3, Ptma,
Ptn, Ptprc, Qprt, Rac1, Rac2, Rack1, Ramp2, Rassf4, Retsat, RGD1564318, Rhoa, Rhog, Rpl10a, Rpl12, Rpl13a, Rpl14, Rpl15, Rpl17, Rpl18a, Rpl19, Rpl22, Rpl23, Rpl24, Rpl3, Rpl31,
Rpl34, Rpl35, Rpl36a, Rpl37, Rpl38, Rpl4, Rpl5, Rpl6, Rpl7a, Rpl8, Rpl9, Rplp0, Rps11, Rps12, Rps13, Rps14, Rps15, Rps16, Rps17, Rps18, Rps19, Rps20, Rps21, Rps23, Rps27,
Rps27a, Rps28, Rps29, Rps3, Rps3a, Rps4x, Rps5, Rps7, Rps8, Rpsa, RT1-A3, RT1-Ba, RT1-Bb, RT1-CE12, RT1-CE2, RT1-Da, RT1-Db1, RT1-DMa, RT1-DMb, Sat1, Scarb1, Scpep1, Sdcbp, Serping1, Set,
Sh3bgrl3, Shisa5, Slc6a6, Smpdl3a, Snrpel1, Snx5, Sod3, Spon1, Spp1, Tf, Thrap3, Tmcc2, Tmem176a, Tmem176b, Tnc, Tnxb, Tpm4, Trim35, Tsen34, Ttyh3, Ucp2, Uqcr10, Vat1, Vegfd, Xbp1,
Xdh, Ybx3, Ypel3, Ywhaz, Zfand6, Zfp36l1
